Gene list: DUX4
Species: Homo sapiens
Database: Harmonizome dataset CM4AI KOLF21J CRISPRi Gene Perturbation Atlas
Set type: gene perturbation
Association: gene-gene perturbation associations by differential expression of gene A following perturbation of gene B
Measurement: gene expression by RNA-seq

Increased expression (199):
CXCL13, CACNG1, SLC46A2, ADGRF1, HTRA4, CSAG1, SSMEM1, H2BC1, PLEKHS1, DIPK1C, SUPT20HL1, C1orf232, KRT15, MISP, LYZL1, DPEP2, GRXCR2, DUXB, FBXL8, ARID3C, VCX2, FAM81B, LILRA6, SLC6A18, CCDC116,
SIRPB2, OR10A4, OR5A1, HOXB1, TECTB, MYL4, OR6B1, MYL2, CAPS, GJB2, NEUROG3, STMN4, LY6G6F, SPRR1B, OR2J3, MRGPRX2, CFHR1, DOK2, MIOX, BDKRB1, ASB4, CEACAM8, SPRR2A, OTOR, BMP15,
ZNF229, TYROBP, FYB1, H2BK1, OR2I1, TEKTL1, SPMIP7, BEST3, LRRC70, NRN1, FFAR2, DNMT3L, HDC, OR7C1, OR2J1, LRIT3, UBL4B, SLC9A4, OR2L5, LSP1, CCR4, TSPO2, SASH3, LRRC3C, CATSPERH,
GPD1, KRTAP5-10, FITM1, ANXA8L1, VCAM1, LRRC74A, RBM24, APOL5, NKX6-2, APOL3, SLC6A17, DEFB136, PRM2, CARNS1, SLC6A20, BLID, HSF4, OR1B1, SLC13A2, OTOP3, ZBP1, NUTM2B, SCN3A, NLRP14, APOL1,
KLK2, IL1B, GCSAML, DEFB119, NEUROD1, CCDC177, LRRC24, C8orf89, FAM135B, BSPH1, HSFX2, KRT40, MAGEA10, APOC2, APOC4, CGB2, ERVV-2, NEUROD4, CGB7, PRSS57, ZBTB40, MAP4K5, CENPT, KDM4A, RPS6KB1,
PLEKHG3, ZNF608, ZAR1, LKAAEAR1, PECR, SEC23A, CA9, STX18, CKAP5, WDR5B, SUMO4, A4GALT, FAM240C, UGT1A8, APOBEC4, ADRA1B, FNDC1, PRRT1B, CD22, GKAP1, CTXN2, GLB1L, LRRC42, MARK1, GDF11,
SNAI2, BEND3, PIGS, BLTP1, LRRC4B, TBCE, SLC9A7, RAP2C, C6orf52, ZNF628, DPRX, INSM1, REX1BD, ASB18, NCF1, TMTC2, HUS1, CFHR3, KIFC1, CBFB, FAH, SLC30A1, SESN3, PIK3CB, FGF4,
ZNF707, RSPH1, ZNF169, SCIMP, ETV3, ZYG11B, CNNM1, PTPN7, WNT9A, POLA1, WASL, EFCAB6, FAM117A, CLDN6, ZNF407, DSG2, WASHC5, POLI, AGAP1, CC2D1A, NAA38, TCAF1, KCTD7, UBE2B

Decreased expression (106):
AOC1, C3orf22, DEFB134, PTGS1, SLC22A14, SPDEF, TUBB1, CD8B2, CHRDL2, TMPRSS13, PLA2G4D, KNG1, PI16, SERTM2, MCHR1, GDF7, OR10AG1, MAG, VSX2, PCDHB11, CDH5, ROBO4, OR9Q1, P2RX1, ITGA10,
CSNK2A2IP, TMIGD3, NME4, LOXHD1, TNFAIP2, ZNF813, TRIM4, SMYD4, PARK7, TTLL1, C1QTNF7, FAM107A, ARL3, PRMT2IP, MITF, SIDT1, MAPK12, PARP14, SMPD2, TRIM21, NRGN, KDM3A, MMP25, SPINK1, TCOF1,
ANAPC4, KRTAP5-11, CSF2RA, COL4A1, ZSCAN25, MRPL4, H2AC21, NCLN, IL21R, MRPL34, CRX, SIGMAR1, GPD2, ACRBP, UBLCP1, AMOTL2, XPC, ICAM4, MAPK11, AXDND1, RSPO3, TRPV3, SLC35F6, CXCR2, RSPH10B,
RABL2B, GOLGA6L7, TMEM150B, CST1, EXTL1, TMPRSS15, VN1R1, LUZP1, PRDX4, KCTD18, SHANK1, RBPMS, GADL1, PARP3, CKM, PRKACA, ERLEC1, MNAT1, ZNF146, RBP7, HUNK, RERG, WDR19, GTSF1, YTHDC2,
ACOX3, ACVR2A, CTBP1, ABRACL, PRSS3, VRK3
